MCF7 UNC1999 10UM 24H
Homo sapiens, Enrichr library Sciplex Drug Perturbation Signatures 2025

Set type: genes differentially expressed after treatment with a drug or compound
Resource: https://jaspar.elixir.no/

Up-regulated or higher (499):
ABAT, ABCA12, ABCA3, ABCB10, ABCC1, ABCC5, ABHD17B, ABHD17C, ABL2, ABLIM1, ACACA, ACSL3, ACSS2, ACSS3, ACTG1, ACTN1, ADGRG6, AFF1, AFTPH, AK4, AKAP13, ALCAM, ANKIB1, ANO10, ARB2A,
AREG, ARFGEF2, ARHGAP12, ARHGAP5, ARL8B, ARMH4, ARTN, ASCC3, ASXL2, ATP5MC2, ATP6AP1, ATP6V0E1, ATP6V1G1, ATP9A, ATRX, ATXN1, BASP1, BAZ2B, BBS9, BCAS1, BCL2L13, BICD1, BMERB1, BRD2, BRWD1,
BTBD1, BTN3A3, BTRC, C1QTNF6, CACNB2, CADM1, CASK, CCDC57, CCDC6, CCDC7, CCNI, CCSER1, CD24, CD55, CD63, CDC14A, CDC73, CEMIP2, CENPB, CEP95, CERS6, CHPF, CHST15, CHURC1, CLASP1,
CLDN3, CLDN4, CLIC4, CLIP1, CLTC, CLU, CMYA5, COBL, COBLL1, COP1, COPE, COX6A1, CPE, CPEB2, CPNE3, CRABP2, CSDE1, CST3, CSTB, CSTPP1, CTNND2, CTSL, CUTA, CUX1, DAAM1,
DARS1, DCAF7, DCLK1, DEPTOR, DFFA, DHCR7, DHX29, DIP2A, DLG5, DMXL2, DNASE2, DNM1, DSCAM, DST, DSTN, DSTYK, DTNA, DUSP16, DYM, DYNLRB1, EEA1, EEF1A2, EEF2K, EEIG2, EIF1,
EIF2AK2, EIF2S3, EIF3G, EIF4G3, ELAPOR1, ELK4, ELOVL6, ENSA, EPB41L1, EPRS1, ERBB3, ERBB4, ERC2, ERG28, ERGIC1, ERRFI1, ESYT1, ETF1, ETFA, EXD3, EXOC4, EXOC6B, EXT1, EZR, FAM120A,
FASN, FDFT1, FDPS, FGF12, FGF13, FHIT, FLNA, FNBP1, FNDC3B, FOXO3, FOXP1, FRAS1, FTH1, FTL, FUBP3, FUCA2, FUT8, GAB2, GCC2, GCLC, GIPC1, GNAI2, GNS, GOLGA2, GPHN,
GREB1, GRN, HDLBP, HEATR6, HERC1, HIF1A, HIPK2, HM13, HMGCS1, HMOX2, HOMER2, HRNR, HSH2D, HSPB1, IARS1, ICA1, ID3, IDI1, IER3, IFI27, IFI6, IGF1R, IGF2R, IGFBP5, IL4R,
INSIG1, IQANK1, IREB2, IRF2BPL, IRS1, ITGA2, ITM2C, JMJD1C, KATNIP, KAZN, KCTD20, KIF1B, KLF6, KLHL36, KPNA3, KPNA4, KRT80, KSR2, LDLR, LGALS3, LMNA, LNPEP, LOC112694756, LONRF2, LPP,
LRMDA, LXN, MACC1, MAP1LC3B, MAP4, MAP4K3, MAP7, MAST4, MAVS, MBOAT7, MCC, MDK, MED13L, MGST1, MICU1, MINDY2, MKNK2, MLLT10, MLPH, MORF4L2, MPP2, MPZL3, MROH1, MRPL13, MRPL19,
MSI2, MTCH2, MTDH, MUC5B, MUSK, MVD, MVP, MYH14, MYH9, MYL6, MYO16, MYO1D, MYO5A, MYO9A, MYOF, MYT1, N4BP2L2, N4BP3, NAALADL2, NACA, NAV1, NAV2, NBEA, NCAM2, NCOA3,
NEBL, NEDD8, NEDD9, NFXL1, NLK, NPEPPS, NR3C1, NR6A1, NRDC, NRIP1, NRP1, NSD1, NSMCE2, NUCB2, OGA, OLA1, ORC3, OSBPL8, OST4, P4HA1, PACS1, PANK3, PAPSS1, PAPSS2, PARD3,
PARK7, PARP4, PAWR, PBX1, PCED1B, PCLO, PCYT1A, PDE4D, PDE8A, PFDN4, PFKP, PGPEP1, PHACTR2, PHF21A, PI4KA, PIK3C2A, PIKFYVE, PJA2, PKIB, PLEKHA6, POTEF, PPDPF, PPFIA1, PPP1R12A, PPP1R9A,
PRDX1, PREX1, PRKAR2A, PRKCH, PRSS8, PRXL2A, PSD3, PSMA1, PSMD4, PSMD6, PTGES2, PTK2, PTMS, PTP4A1, PTPRG, PTTG1IP, R3HCC1L, RAB10, RAB1B, RAB29, RAB3GAP2, RAB7A, RABGAP1L, RAD23B, RAPH1,
RASAL2, RBM12, RBM47, RBM6, RDX, REEP3, RERE, REST, RHOA, RHPN2, RMND5B, RNF223, RPL10A, RPL11, RPL12, RPL13A, RPL15, RPL21, RPL27, RPL28, RPL29, RPL30, RPL31, RPL35, RPL36,
RPL37, RPL37A, RPL38, RPL5, RPL8, RPLP0, RPLP1, RPLP2, RPS11, RPS16, RPS17, RPS18, RPS19, RPS2, RPS20, RPS21, RPS27, RPS29, RPS3, RPS4X, RPS5, RPS6, RPS7, RPS8, RTN4,
RUNX1, S100A10, S100A11, S100A14, SAMD12, SAMD4A, SCAP, SCD, SCMH1, SEC16A, SEM1, SEMA3B, SEMA3F, SEPTIN6, SETD7, SFMBT2, SFTPA2, SGCG, SGMS1, SH3BP5, SHANK2, SIPA1L1, SLC25A43, SLC26A2, SLC38A1,
SLC39A6, SLC43A2, SLC7A2, SLC9A1, SLK, SMARCC1, SOX4, SPAG9, SPATA2L, SPG11, SPTLC2, SPTSSB, SQLE, SQSTM1, SRFBP1, SRP72, ST3GAL1, ST6GALNAC2, STRBP, STXBP5, SVIL, SYT1, SYT10, TACC2, TBK1,
TBL1X, TEAD1, TENM3, TFF1, TFG, THBS1, TIMP1, TKT, TMEM120B, TMEM131, TMEM131L, TMEM135, TMEM248, TMSB10, TPCN1, TPD52, TPM1, TPM4, TRAPPC9, TRPM7, TSC22D2, TTC17, TTC3, TXNRD1, UBA52,
UBC, UBL4A, UGDH, UTRN, VCL, VCP, VEZT, VPS53, VWA8, WASF2, WDR70, WIPF1, WWP1, XBP1, XIAP, XPO4, YME1L1, YWHAZ, ZBTB38, ZFAND3, ZFHX3, ZFR, ZNF217, ZNHIT1

Down-regulated or lower (497):
PRIM2, ACTN4, HDGFL3, GFRA1, NTN1, DENND4C, POLK, SDK1, NUP43, RFC3, TAF3, RFWD3, CDCA5, TPD52L1, TP53, AP2S1, ADAMTS19, PBRM1, NECTIN2, DNM2, NHSL1, HSP90AA1, NF1, YLPM1, NECAB1,
TANC2, ZNF107, STK39, LRP10, UTP20, BMPR1A, AHCYL1, LY6E, PRELID1, MAGT1, ADD1, SLC35B1, TRRAP, TMEM64, CLSTN2, FREM2, EEIG1, ZBTB7A, IRAK1, EML4, FZR1, LRP1B, TUBD1, RAD51B, PKP4,
SNX4, CASP8AP2, DCAF10, VAV2, MDM2, DTNB, USP32, RBM4B, SUZ12, ANLN, SMC4, ZNF638, GSK3B, PLOD2, H1-10, SFXN2, FKBP4, SGO2, TEX14, DDX42, THOC7, ASPM, GNA14, SLC52A2, SACK1B,
RC3H2, BCAP31, MAPKAP1, PCDH7, KIF13A, LMNB1, PSMD7, CCDC170, JAK2, TRIM33, RANBP17, LRPPRC, ALMS1, SPPL2A, PDE7A, AURKA, RMDN1, CC2D1A, PITPNC1, NUCKS1, HNRNPU, OSBPL10, XRCC6, H2AX, DPY30,
GPR137C, SPATS2, GLCCI1, TPD52L2, UBN1, MACF1, KNL1, AQR, BMP7, TOM1L1, BTBD7, MPHOSPH9, SAMHD1, NCAPG2, COX8A, PLEKHA7, CALCR, QKI, RGS3, NSD2, BPTF, RAB14, SLC6A14, MAGI3, USP7,
PBX3, GPATCH8, DCPH1, WWC1, PHIP, SMG6, ZMYND8, NCOA2, MECP2, DHDDS, CXXC5, MTHFD1, PIK3CB, PARD6B, GINS1, ZC3H18, BMPR2, SNX6, KMT5B, PARP14, TPI1, HLCS, SEMA3C, TOM1L2, MIS18BP1,
KDM2A, SMAD3, SASH1, CBX5, UIMC1, PLEC, RAD21, BRI3BP, TMEM164, GAPDH, TOP1, SYNE2, TASOR2, BANP, ZMYM2, MREG, EIF5AL1, PPP1CA, RALY, PIP5K1A, CHD9, STK38, PRKCE, CAMTA1, DOCK1,
PTPRA, RARA, FAU, CCDC171, CDK19, LCOR, RTN4RL1, THADA, PLXND1, LCORL, INPP4B, FANCA, CYBA, FBXW11, MBD5, UBR2, CREBBP, NUDT3, DDX46, ARL6IP1, ZHX3, PPP3CA, KLHL18, SKA2, CUEDC1,
STRN3, ERBIN, SUPT6H, SIPA1L3, EPHA6, SLC24A3, RBL1, ARHGEF12, ARHGAP24, ECE1, FPGS, ABL1, BUB1, CDC37, SLTM, GTF2I, ERCC6L2, CHCHD3, DNAJC7, ARRB1, FARS2, CCND1, NRG3, ITFG1, EZH2,
SLC25A21, KIF14, TK1, STIP1, PRRC2B, NT5C2, CCDC14, ZNF687, NPNT, TUBB4B, TTC6, GRTP1, NDUFS8, BDP1, GPATCH2, SNX14, ITPR2, ADARB1, POLR1A, KRT18, HIP1, TMPO, ELOF1, CALR, CDC123,
TET3, PDS5A, CENPE, NUP153, TOP2A, BRAF, KPNB1, DDX6, YWHAB, CNOT4, PDAP1, SLC25A29, FRYL, CDPF1, NRCAM, UBE4A, ABCA5, MALRD1, LLGL2, DAND5, TPR, EMP2, NIBAN2, ENO1, ZNF367,
WDHD1, TCF12, SDC1, PAFAH1B1, HSP90AB1, MTREX, SLC4A7, NPAS3, RAB31, CHSY1, DHTKD1, TNS3, ADCY1, MZT2B, HSPA9, DDAH1, WWOX, GATAD2B, BRIP1, CENPF, HADHA, TAF15, KRT19, ASH1L, PIP4K2A,
UBTD2, NR2F2, PPM1G, PMEPA1, PHC3, PPM1E, SMARCA4, GATA3, CLASP2, DDI2, CCNT2, VMP1, HNRNPAB, TPM3, BAZ1B, P4HB, TEX2, MATN2, ZZEF1, DLG1, LRIG1, FANCI, DNAJC1, NSD3, TFAP2C,
DTD1, ELF2, TNPO2, PDIA3, DNAJC5, MKLN1, ECI1, GRHL2, CKAP5, PITPNB, PLCB4, RBM25, ZNRF3, KRT8, MAP3K1, CDH15, NCOA6, RBM39, CTBP2, APBB2, POLR2A, WDR33, SPG7, PPA2, UBB,
PLXNA4, ZCCHC14, CADPS2, GGA2, SMYD3, SORT1, RABL6, RBM15, PHACTR4, LARGE1, PRR11, UNK, CENPP, ESR1, PRKDC, ATXN7L1, XPO1, APPBP2, SEPTIN7, BIRC6, MCM7, SLC1A5, SULF2, IDH2, ABHD2,
DNMT1, PDS5B, GABPB1, RABGAP1, TET2, UBXN4, SETD5, PPP2R5E, RPS6KB1, TNK2, CHD4, CMTM4, SCUBE2, MGP, AGAP1, JARID2, ANAPC5, PTMA, NOP58, TBC1D9, IPO9, NCOR2, SYT12, HACD2, MTHFD1L,
ING5, NHERF1, GAN, KHDRBS1, CHLSN, TUBA1B, LRIF1, ARID2, SSR2, PAN3, IQCB1, DSPP, RCL1, SLC35E1, TYK2, COX6C, ADCY9, STOX2, QRICH1, PKN2, LRCH3, MARK3, SAP130, TPX2, SEC11A,
TMED3, MKI67, PCNT, CCDC88C, BMS1, TBC1D5, BRCA1, RNASE3, CSE1L, RC3H1, STT3B, CDK13, PPM1D, RPRD2, RRBP1, NCAPD2, PIEZO1, CA12, EIF4B, NUP160, GPSM2, ATAD2, IQCE, SMC1A, UBE2Z,
GRB2, MACROD1, DPP9, EIF4G1, TUBB, DYNC2I2, NFAT5, LAPTM4A, PRPF6, SENP5, BCAS3, XRCC5, MCM10, ROCK1, THSD4, RNF24, SAPCD2, PSMA7, STK24, TMCC1, SRPK2, DIAPH1, RCOR1, JUP, BAZ2A,
RRM2, TMEM150C, PPP6R3, CACNG4, XPR1, BSG, TASP1, L2HGDH, KANK2, ZNRF1, KYNU, BAZ1A, GUSB, SLC20A2, TNPO3, NRF1, SLMAP, HS6ST1, TRIM37, MRTFB, EVL, NCOA4
